Organism: Homo sapiens
Source: KnockTF
Method: differential expression after knockdown or knockout of a transcription factor or cofactor; direction is not given

Most changed genes, in the source's order (500):
CCL2, CRB1, MDGA1, PRKCE, SEMA3C, DGKI, CES1P1, TINAGL1, MTTP, SGMS2, MDFIC, EGR3, BEGAIN, ALDH8A1, BDH1, SNORD22, LTF, ALDH3A2, TBC1D30, SERPINE2, PSD3, SLC9A7, CNGB3, HEG1, NRTN,
DHRS9, FRMD4B, IL7R, IL33R, F3, STC1, KCND2, UGT2B11, NRCAM, SPOCK1, GREB1, SRCIN1, POPDC2, EGR2, SDCBP2, LAMA2, ACSM2B, ARHGEF17, SH3PXD2B, MAGED4B, TRIML2, ZNF843, PEX11G, YBX2, CLCN4,
TTC23L, CORO1A, TGFB1I1, MMP13, RHPN1, S1PR3, PGM1, PALM2AKAP2, FNTB, ITGA3, MGLL, COL20A1, MYT1, NGEF, HMCN1, NFASC, F2RL1, WDR72, HSPA6, SERPINB8, UST, TMEM132A, ACADS, PYCARD, KCNG1,
CEACAM1, ATP8B1, TANC1, SLC8A2, THAP10, ATP10D, PARP8, CNTNAP2, REN, KIT, PHLDA1, MYRIP, FLT1, PAPPA, NKAIN1, A1BG, GNG7, SUN3, CDYL2, GGT5, IGFBP5, SYT14, PRF1, GBP4, SGCB,
ATP9A, ABLIM1, NECAB1, CLVS1, HIC1, RAB37, CFAP96, EGR1, DDR2, TAFA2, TG, EDA2R, IL10, TDRD9, ITGB2, SYN3, IL32, VGF, LOC100134368, NPAS2, ARID5B, SLAMF9, GFPT2, HKDC1, GPR4,
C9orf153, ZNF534, CYP11A1, MAGEA10, JAML, C1orf54, HOXD8, ANKDD1A, SLC4A11, KCNK6, BCHE, COL5A1, PRDM16, USP43, AKNAD1, CES4A, TRIM72, TMEM105, SLC38A3, ZNF775, AKR1B10, HOXC4, ASL, PAEP, EEPD1,
OR51B2, PTGR1, REPS2, TMEM106A, NPAS3, PKD1L2, CLDN4, H2AC17, CCR7, RAB33A, SERPINE1, DDX43, PPP4R4, LIF, AOX1, LRRN3, SELENOV, ARHGEF33, CTSO, PTPRN, RBM46, PLN, BATF3, XKR6, RIN1,
SP6, CMTM7, FAM178B, NCR1, AQP9, SLC16A6, GRIA2, LSP1, GRIP2, FREM1, EFNA5, BTLA, POU5F2, SLC26A7, RNASE6, SEMA3F, FBXL14, PARP10, HSD17B14, MYG1, DTX3, LOC100129138, ZNF22-AS1, SYNE1, LRRC56,
ALOXE3, SPAG8, PEDS1-UBE2V1, RGS9, OVGP1, TLR1, ITGA2B, AQP11, SYTL5, PC, IL11, CES5A, PTAFR, C5AR1, SERINC2, FSTL5, BATF, B9D1, PRUNE2, HLA-DPA1, MPZL2, CD4, PLEKHA6, PKHD1, EXD1,
HRH1, SCN8A, IL6R, CXCL16, TNFRSF9, AHRR, CCRL2, CASC2, GLYAT, SLC6A13, RASSF7, TERT, PPP3CA-DT, DUOXA1, DND1, CRYBA4, TMOD4, ATP4A, CCDC17, CXorf58, ADAM32, NBL1, LRP2, WWTR1, FAM106A,
DNAH12, TSPAN18, ATP8A1, NDUFA11, KIF19, ZBTB12, CFAP95, TUBA8, SLC45A2, AIM2, REEP1, GCNT1, MACROH2A2, XIRP2, SLC22A17, NPDC1, SPOCD1, CPA2, SRR, MTUS1, TKTL2, GPR153, GSDMA, PLEKHN1, HSH2D,
DBIL5P, KCNJ14, ZNF414, VEGFD, ARMC3, MORN1, FGF23, SLAIN1, COMT, FOS, ABHD1, GRIK5, TBC1D10C, KRT15, TGM1, SLC25A10, ITGAX, BAAT, ADAMTS9, HLX, SCAND1, TNC, KCNA7, PDE4D, SIPA1L2,
GJA3, ATP13A4, SHC2, SORL1, CACNG8, CLVS2, TMEM47, PDE1C, PTPRN2, OTOA, ALPL, CLMN, SLC23A1, CELP, ZNF648, PDZD7, PEG3, TMEM207, RAB26, RECK, C11orf52, OPLAH, SPINK1, DPP7, DBNL,
LRRC49, ANTKMT, EPB41L4A, PERP, ATP1A2, WDR64, GEM, TRAPPC6A, TLR6, KREMEN2, CA9, FOXH1, SEMA6B, KLF8, UBTD1, UBTD2, SATB1, KIF4B, FAAP100, SNORA24, ESRP1, CDK14, CUBN, MGAT5B, UGT1A10,
SLC2A4, KRT79, SPINK4, NOTUM, GCKR, ANXA9, FCRLA, SDF2L1, ACOXL, KATNAL2, ARHGAP8, KATNB1, H2BC13, HSPA12A, TSPO, ATP2A1, MPO, EMX1, THSD1, NLGN4X, GATM, CHST15, ZNF682, PCDHGA7, LOC100130950,
MST1, LRATD2, PDZK1IP1, ZNF596, RAB11FIP3, FZD3, TFPI2, RYR1, VAV2, ANKRD55, BOP1, STRA6, ENPP1, ENDOG, TNFRSF10C, FLT3LG, P2RY11, TRIM67, C9orf163, RTL9, DNAJA4, PDE6G, WDR18, HAGHL, SLC35E4,
LOXL2, ABCA9, TMED6, PTPRU, CYTH4, ARHGAP9, FITM1, LOC100294362, MAMDC4, CEL, CKAP4, ZFP57, SUSD3, PLEKHA7, BAD, SNORA71C, MOV10L1, SH2D6, ZNF470, HES4, TRNP1, CPE, INPP1, GALK1, PPP1R1C,
CARD11, HSPB3, CYP26B1, VCAN, CHGB, STS, HGD, OGFRL1, ARMH3, CHST3, SH3BP4, CATSPERB, KCP, MYO1G, LRRTM2, DCDC2, CHST7, NCAM1, MAGED4, PWWP3B, EBF1, NKX3-1, NOD2, NIBAN3, MFSD2A,
IRS1, ELAVL3, PSG4, TMCO4, GON7, CD44, CLDND2, TPBG, PUSL1, GPR19, ALDH1L1, PELI2, GNAT2, DSCR9, LINC03124, HFM1, SPEN-AS1, FBXO36, LY96, PEPD, C12orf75, H2AC18, CYP2F1, NGFR, MTUS2,
STK32B, CALML6, TIGD4, L1CAM, SYNGR1, D2HGDH, ACOT7, SLC26A4, DDIT4L, GFI1, PRR22, C1QTNF12, ARL17B, ASB9, NDUFB7, CLIP2, ENTPD2, FOSL2, ATP8A2, CXADR, H3C2, PRX, CARD18, GFAP, EML6

Perturbed factor: U2AF2 (DataSet_02_170)
